# CPC008 HT29 6H-kuc104135 kuc104135n-10.0

Organism: Homo sapiens
Source: Enrichr library LINCS L1000 Chem Pert
Set type: genes differentially expressed after treatment with a drug or compound
Resource: https://clue.io/

Up-regulated or higher (129):
AAGAB, ABI2, ACAA2, ADH5, AGER, AGRN, AHCYL2, AKR1C3, APMAP, APOA1, ARHGAP11A, ASB4, ASS1, ATP2B2, ATP5MJ, ATP6V0A1, ATP6V1F, C11orf58, C2orf68, C2orf72, C6orf62, CADM4, CAPN9, CAPZA2, CARMIL1,
CASP1, CCDC91, CCNC, CCND2, CCND3, CDC14B, CDS1, CEP68, CHML, CHRNA3, CIAO3, CLCN4, CLCNKB, CLIC1, CLU, CMPK1, CNOT3, CNOT8, COX7C, CPA2, CTNNA1, DCAF11, DECR2, DICER1, DNAH6,
DNPH1, DOCK9, DPP4, EBF2, EFR3B, EID1, ENPP1, ENSA, EPS8L2, ESR1, EVI5, FAM182B, FAXDC2, FBXL12, FN1, GLUL, GYG2, HDGFL3, HLA-DRA, HMBS, HSPG2, HUS1, ID3, ID4, IFI44L,
IFT81, IL6ST, INF2, ING1, ITCH, ITGA2B, KIF5B, KIR3DL1, KRT4, LAMB4, LAMC3, LILRB3, LOX, MAP2K7, MIA2, MOG, MTCL2, NALF2, NOP14-AS1, NR0B1, NR0B2, NR4A3, NRSN2, NRTN, NRXN2,
OPRM1, P2RY13, P4HA2, PGRMC1, PHC1, PPP2R5D, PRDM2, PRKCI, RASA3, RENBP, SLC26A1, SPAG7, SRCAP, ST6GAL1, SUV39H1, TCF12, TG, TIPARP, TMEM230, TMT1A, TNK2, TRIM13, VAMP2, WNT7A, WSB1,
WSB2, YME1L1, ZNF148, ZNF329

Down-regulated or lower (126):
FGF6, DNAJC16, DDX19A, HIVEP2, TCERG1, ELK4, HROB, GAD1, ATXN7L1, NUP93, ARHGAP25, ASPHD1, PCM1, TSR3, DHRS2, APOBR, NPAP1, LHX1, FUT7, PSME2, JMJD6, CHRNG, DDX41, CNTNAP2, ARHGAP32,
COPS7A, ALDOA, ZSCAN5A, DDIT4, COPE, DR1, FKBPL, EGFR, CLEC2B, CRY2, EHD1, AGAP1, PSMA7, HSD17B11, ABCA4, DDX3X, CX3CR1, FAT1, CASP3, DMAC2L, GPX7, ALDH9A1, GRIK5, GPD2, KAT6A,
ANGPTL2, GFPT1, GATA3, APP, VAPB, NR1I2, CROCC, CREB1, KLHL21, IL4R, PPP1R7, CLEC1B, DAP, HTATSF1, STAT1, MAP2K5, CLXN, FHL1, PTGES, EED, FAM13A, CTSK, COX11, RHOV, ADIPOR2,
ACTL7A, AMDHD2, CDX1, CTSG, SPR, FOXP3, ARHGAP35, ANO2, DCUN1D4, DDX10, PPIL2, FPR3, CYLD, INPP5D, NPRL2, PHKG2, ANO1, LIPA, GNA11, ADORA1, DDAH2, DNAJA3, PPP1R17, MYO10, SGCB,
DENR, PRR15L, COQ8A, H3C8, CHIC2, BACH1, FAM32A, BRF1, BMP15, DDR2, APPBP2, CEP83, ADAM23, NUP62, JADE2, PLSCR3, ZSWIM1, GZMA, COG7, FZD8, NUSAP1, DBH, BAMBI, CAB39, AGPAT2,
FSTL3
